# PLXNB1

Organism: Homo sapiens
Source: Harmonizome dataset LINCS L1000 CMAP CRISPR Knockout Consensus Signatures
Set type: gene perturbation
Association: gene-gene associations by differential expression of gene A following perturbation of gene B
Measurement: gene expression by L1000 assay

plexin B1.  (NCBI Entrez Gene Database, 5364)

Increased expression (250):
CHP1, RPS4Y1, TLCD3A, AQP3, CSTA, TGM2, DEFB1, CETN2, MSLN, BAMBI, S100A2, C1S, KRT13, ZNF185, RHCG, BBOX1, CLDN10, PTGES, SLC22A4, MLF1, SRGN, PRKCA, HOPX, TSPAN1, RAMP1,
ELF3, S100A8, KCNJ15, C1R, STOM, YTHDF1, PI3, MXRA7, GPX3, NME4, EAF2, MSMB, CHKB, KRT15, BBOF1, ALDH5A1, TNFSF10, SCGB1A1, XPO7, CP, MEF2C, EFEMP1, SPRR2B, SERPINB9, S100A7,
IER3IP1, PRUNE2, DCXR, SATB2, SERPINB3, S100A9, PCOLCE2, TMEM45A, SPRR3, STEAP3, CCN2, SPINK5, FEZ1, SLPI, UCHL1, SIK1, GSTA4, LY6D, RGS10, FGFR3, CRYBG1, PLTP, ALDH3B1, SFTPC, SPON1,
DPYSL2, MCOLN1, GRB7, AHNAK2, FABP7, PPP1R3C, BAALC, ARL3, CYP1B1, DCUN1D1, EIF1AY, CD9, DAZAP2, SIRT3, KDM5D, COPS7A, LTF, CHRDL1, SERPINB4, SSR3, FAM107A, COQ8A, LSM3, C3, RPS5,
RIDA, SERPINB6, AKR7A2, FRS2, TMEM50B, POP5, ITM2C, AGT, BGN, CRNN, UBE2L6, A2M, BPGM, GPRC5A, ASH2L, ANGPT1, DNAJB9, MNAT1, CD1A, TAF9B, TXNDC9, CH25H, MOXD1, DRAM1, FAM171A1,
SEPHS1, IFT52, TCTN2, ALDH3A1, RPP40, KYNU, COG2, TMPRSS11D, CLU, VAMP8, HACD1, UPK1B, PEX2, ATOX1, TMT1A, GGH, PITX3, CD58, TUBA1A, SPARC, ICAM3, NSDHL, COPZ2, ECI2, ADIRF,
AVPI1, C1RL, ID1, VAMP5, LAGE3, CRIPT, LAMP3, SCARA3, RNASE2, ACAT1, ZMAT3, CFAP20, POLE2, SERPINA3, APOC2, EYA2, C14orf132, IDH2, COX5B, AMZ2, LZTFL1, LRRC23, HYAL1, STON1, RFC5,
MACROH2A2, SLC35E3, TRAM1, RIMBP2, ANOS1, LTBP2, SORBS3, RAPSN, RGS2, NIPSNAP1, SORD, PHYH, DNAJC6, SKP1, SFTPD, HSBP1, GLB1, TRIM16, GLTP, CD3D, PSMD10, LSM1, RLIG1, CHMP6, PEBP1,
LGALS13, MSMO1, DLEU1, AMACR, BIRC5, RAB13, DNAJC12, FOXC1, NNMT, DYNLL1, CYCS, ACYP2, TFDP2, FADS1, SPOCK2, RAB40B, SERPING1, SCRG1, RNF141, LGALS1, PCGF2, CLEC11A, SMOX, TMEM14B, GLRX5,
POLR2I, GFUS, OLFM1, GSN, UAP1, CD4, MT1X, GUCY2C, TRIP6, TOB1, RETREG1, SLC30A9, APOL1, TPPP3, RPP30, GPNMB, MPC2, CIB1, UBAC1, CYP27B1, SPRR1A, TMEM100, GALNT11, SPOCK1, HIGD1A

Decreased expression (250):
SCGB1D2, AZGP1, SCGB2A2, XIC, DNAJA3, NEAT1, LEF1, NID2, RB1, WSB1, GLS, STC2, SCGB2A1, OXA1L, IARS2, BRD4, STK10, ZNF91, DHRS2, PLK2, PLXNC1, DOCK9, PLEKHM1, NOTCH2NLA, ANXA3,
COL11A1, RGS16, NAV2, MTUS1, ZNF589, CHAC1, ADGRL2, FABP4, PXDN, PIP, PLAAT3, TFF3, AGR2, MPPED2, SLC38A1, INSL3, PLIN2, RHOBTB3, SPRY1, PEG3, KLK5, LAMA4, PKP2, GOLGA8A, PDPK1,
CPE, CD36, AMOTL2, SPINK1, GULP1, RGS5, RSRP1, SCUBE2, GNA11, GPC3, ETS1, LAMP5, TRIB3, GATA6, CPB1, NBPF10, OGT, RNASE1, SULT1C2, UBR4, MMP2, KRT23, PNN, IQGAP2, PPFIA1,
MLPH, HMGB2, MYBPC2, JUP, YAP1, EFNB2, TWIST1, PMM2, DDX21, ATP8A1, SNAI2, ALDH1A2, VPS37B, CDK5RAP3, ANKRD11, CUX1, EPB41L3, MBL2, GUSBP3, TAC1, CRABP1, PELI1, PLS3, MCM2, ADGRG6,
ASNS, VTCN1, CDH11, ZZEF1, CILP, COL6A2, APOD, INHBB, KCNJ2, PEG10, SOX17, CHD4, TENT4A, ANGPT2, PPP1R13B, IGF2BP3, DACT1, EXT1, STXBP6, PAK1, ANKRD27, EGFL6, SLC7A1, SELE, GCG,
KLF5, NAA15, P2RX5, CDH1, ZNF721, AP1G2, OLFM4, NOTCH1, TPBG, NEFH, MYO1D, DGKD, PHACTR2, ARNT2, CDH17, ELAPOR1, KCTD14, GAS7, ACADVL, KDR, IGHMBP2, PDGFD, OGN, ALG8, SFRP4,
KANK1, CHN2, AHNAK, DNAJB14, CCNL2, ACKR3, RSF1, PDE10A, CELF1, MYC, MAPK8IP3, EIF2AK3, TRIO, CDK11A, COL3A1, NRXN3, TSPAN15, ZNF83, RTN2, NPIPB3, ARHGEF2, ZNF160, YARS1, AGAP1, STK38,
OSBPL10, SRSF11, RUNX1T1, BACH2, ATP1A2, ZBTB20, ADGRL4, PJA1, SLC12A2, IRS1, BRD2, LGALS4, CD22, CD69, CELF2, ITSN2, SPON2, FMOD, PRR7, CITED1, CDC42EP3, PPM1B, SGCD, WWC3, SLC25A13,
PLXNA2, ZHX2, TNMD, VAMP1, HOXB6, CDC42, ACSL1, FGR, ANKRD12, ATP13A2, FOXO1, KDM6A, ELOVL5, KCNK12, HSPA9, ESYT1, SUN1, TTC39A, EML3, ARHGEF7, TUBB2B, NUP58, JCAD, PKD1P1, SLC39A6,
PDGFRA, SPEN, HK2, GAB2, RIPOR2, WIPF1, GCH1, NAV3, STAG2, UGT8, SH3BP4, NIT1, SLC7A5, STX3, BST2, LDB3, MARCKS, TNFRSF10B, DPP4, EPHA4, LMNB1, WLS, HSPA6, CCNG2, IFRD1

Link: https://ncbi.nlm.nih.gov/gene/5364
